# ULK-101_NCI-H1792

Organism: Homo sapiens
Source: Harmonizome dataset Tahoe Therapeutics Tahoe 100M Perturbation Atlas
Set type: drug perturbation
Association: gene-drug perturbation associations by differential expression of gene following drug perturbation
Measurement: gene expression by RNA-seq

ULK-101 perturbation in NCI-H1792 cell line (Tahoe Therapeutics)

Increased expression (100):
CD44, HSP90B1, KDM2A, GOLGA4, AKAP12, FNDC3B, NAMPT, SOD2, PCBP2, CD55, ABL2, AKAP9, NAV2, USP34, ANKRD28, ITGA2, SIPA1L1, PITPNC1, PABPC1, ELL2, ABTB2, ARHGAP5, KYNU, HIVEP2, ERO1A,
GAPDH, CXCL8, GRB10, VIM, AKAP13, RAB1A, SIK3, HSPA5, ABCA1, DSCAM, LRRFIP1, PLOD2, TRIO, ZEB2, RAP1B, SMAD3, DOCK5, CANX, SEC31A, IQGAP1, CTNND1, RICTOR, ARIH1, FNIP1, CAMK1D,
NR3C1, NFKBIZ, RPS6KA3, IRAK2, RERE, BIRC3, HDLBP, ATP2B1, EDIL3, MAP4K4, JMJD1C, MAGI2, PTPN12, MINDY2, ITCH, ALCAM, CA12, OS9, SLC41A2, UBA6, LHFPL2, SYAP1, PALM2AKAP2, HAS2, COPA,
PPFIBP1, OSMR, ITGAV, CALU, SFTPA2, KTN1, PELI1, BIRC6, ATP13A3, YME1L1, SPAG9, EGFR, NPC1, SEC24A, KMT2E, VMP1, PHLDA1, LMAN1, HSP90AB1, LOX, EEF2, P4HA1, FAM13A, PARP14, SQSTM1

Decreased expression (100):
TMSB10, FN1, TIMP1, SDK1, FTL, RPL35A, HMGA2, CDH13, GLCCI1, ZNF804A, TPT1, ADAMTS6, APBB2, RPL31, CYP1B1, COL7A1, TFPI2, MECOM, RPL37A, NTN4, ATG7, PTMA, SOS1, RPL28, MT2A,
RPL36, RPS21, RPS19, NAV3, RPS29, RPL19, HDAC4, NRG1, COL12A1, IFI27, VRK2, CYB5R3, VDAC1, GLIS3, GALNT18, EFCAB13, LOC102724023, KCNMA1, RPL38, ENO2, INTS6, MAML3, TIMP3, PAPPA, RPS23,
SERPINE1, SLC6A6, ZBTB7A, RPLP2, RPL11, COX4I1, RPS25, ABCA9, PRRX1, ANK3, PRELID2, SEC61G, PFN1, ABCA6, TBC1D22A, CSGALNACT1, HTR1F, PDE7B, PSD3, PRG2, ACTN1, QSOX1, RPS13, SLC7A11, TBL1X,
ANXA10, PRH1, SYT1, SERF2, MSRB3, GNAS, SLC43A3, RPL9, KLF12, CP, COL4A5, PLCB1, RPS27A, KCNQ5, STXBP5, JARID2, CACNA2D3, NLK, IFI44, OAS2, ALDH1A3, POTEF, CDKL1, SERPINB6, RPS10
